Gene list: CPC001 HA1E 6H-dibutyrylcyclic amp-10.0
Species: Homo sapiens
Database: Enrichr library LINCS L1000 Chem Pert
Set type: genes differentially expressed after treatment with a drug or compound
Resource: https://clue.io/

Up-regulated or higher (84):
- AHCYL2 (adenosylhomocysteinase like 2)
- AK2 (adenylate kinase 2)
- AMPH (amphiphysin)
- AOX1 (aldehyde oxidase 1)
- APEH (acylaminoacyl-peptide hydrolase)
- APOOL (apolipoprotein O like)
- ARSD (arylsulfatase D)
- ATN1 (atrophin 1)
- ATP2C1 (ATPase secretory pathway Ca2+ transporting 1)
- B9D1 (B9 domain containing 1)
- CCDC30 (coiled-coil domain containing 30)
- CDC14B (cell division cycle 14B)
- CDH3 (cadherin 3)
- CHAC1 (ChaC glutathione specific gamma-glutamylcyclotransferase 1)
- COPS8 (COP9 signalosome subunit 8)
- CTSE (cathepsin E)
- CXCR4 (C-X-C motif chemokine receptor 4)
- CYP2E1 (cytochrome P450 family 2 subfamily E member 1)
- DKFZP434A062 (uncharacterized LOC26102)
- DNAJB4 (DnaJ heat shock protein family (Hsp40) member B4)
- DTX2 (deltex E3 ubiquitin ligase 2)
- EPS8 (EGFR pathway substrate 8, signaling adaptor)
- FBXO7 (F-box protein 7)
- FBXO9 (F-box protein 9)
- FERMT2 (FERM domain containing kindlin 2)
- FGFR2 (fibroblast growth factor receptor 2)
- HACL2 (2-hydroxyacyl-CoA lyase 2)
- HMGA2 (high mobility group AT-hook 2)
- HSPG2 (heparan sulfate proteoglycan 2)
- HTR2C (5-hydroxytryptamine receptor 2C)
- HUNK (hormonally up-regulated Neu-associated kinase)
- HUS1 (HUS1 checkpoint clamp component)
- IFNW1 (interferon omega 1)
- IFT122 (intraflagellar transport 122)
- IL16 (interleukin 16)
- IL6ST (interleukin 6 cytokine family signal transducer)
- INTS9 (integrator complex subunit 9)
- IQGAP1 (IQ motif containing GTPase activating protein 1)
- ITCH (itchy E3 ubiquitin protein ligase)
- ITGA10 (integrin subunit alpha 10)
- ITGB3 (integrin subunit beta 3)
- KAT8 (lysine acetyltransferase 8)
- KAZALD1 (Kazal type serine peptidase inhibitor domain 1)
- KCND3 (potassium voltage-gated channel subfamily D member 3)
- KCNK5 (potassium two pore domain channel subfamily K member 5)
- KLHL9 (kelch like family member 9)
- LIMCH1 (LIM and calponin homology domains 1)
- LRRC15 (leucine rich repeat containing 15)
- MLEC (malectin)
- MSX1 (msh homeobox 1)
- MTA1 (metastasis associated 1)
- NCR1 (natural cytotoxicity triggering receptor 1)
- NPBWR2 (neuropeptides B and W receptor 2)
- NPR1 (natriuretic peptide receptor 1)
- NR2F6 (nuclear receptor subfamily 2 group F member 6)
- OR7A5 (olfactory receptor family 7 subfamily A member 5)
- PAH (phenylalanine hydroxylase)
- PGGT1B (protein geranylgeranyltransferase type I subunit beta)
- PIP4K2A (phosphatidylinositol-5-phosphate 4-kinase type 2 alpha)
- PLEKHH3 (pleckstrin homology, MyTH4 and FERM domain containing H3)
- PMP22 (peripheral myelin protein 22)
- PMPCA (peptidase, mitochondrial processing subunit alpha)
- PNLIPRP2 (pancreatic lipase related protein 2 (gene/pseudogene))
- POLR2I (RNA polymerase II subunit I)
- PPP1R14B (protein phosphatase 1 regulatory inhibitor subunit 14B)
- PRKCI (protein kinase C iota)
- PRPF18 (pre-mRNA processing factor 18)
- PSG1 (pregnancy specific beta-1-glycoprotein 1)
- PSG3 (pregnancy specific beta-1-glycoprotein 3)
- PSMD10 (proteasome 26S subunit, non-ATPase 10)
- PTMA (prothymosin alpha)
- RAD50 (RAD50 double strand break repair protein)
- RARB (retinoic acid receptor beta)
- SPINK2 (serine peptidase inhibitor Kazal type 2)
- ST3GAL6 (ST3 beta-galactoside alpha-2,3-sialyltransferase 6)
- ST6GAL1 (ST6 beta-galactoside alpha-2,6-sialyltransferase 1)
- TAF1A (TATA-box binding protein associated factor, RNA polymerase I subunit A)
- TAX1BP3 (Tax1 binding protein 3)
- TFEB (transcription factor EB)
- TGM1 (transglutaminase 1)
- UBR7 (ubiquitin protein ligase E3 component n-recognin 7)
- UCP3 (uncoupling protein 3)
- WASHC3 (WASH complex subunit 3)
- ZNF329 (zinc finger protein 329)

Down-regulated or lower (19):
CREM, SQSTM1, KDM3A, ARHGAP35, CDH2, PRKAR1B, BLZF1, RPP38, ACO2, ARID1A, ATRX, NTRK2, ABCC10, EDNRB, LYRM1, COL2A1, AP3S2, AAGAB, HSD17B12
